Organism: Homo sapiens
Source: Harmonizome dataset LINCS L1000 CMAP Signatures of Differentially Expressed Genes for Small Molecules
Set type: small molecule perturbation
Association: gene-small molecule associations by differential expression of gene following small molecule perturbation
Measurement: gene expression by L1000 assay

Increased expression (59):
- ZNF589 (zinc finger protein 589)
- ADD3 (adducin 3)
- SERPINA5 (serpin family A member 5)
- DRC9 (dynein regulatory complex subunit 9)
- SLC12A2 (solute carrier family 12 member 2)
- MDC1 (mediator of DNA damage checkpoint 1)
- STC1 (stanniocalcin 1)
- PAN2 (poly(A) specific ribonuclease subunit PAN2)
- MAGEA3 (MAGE family member A3)
- MMD (monocyte to macrophage differentiation associated)
- TXNIP (thioredoxin interacting protein)
- FZD7 (frizzled class receptor 7)
- PLK1 (polo like kinase 1)
- ALB (albumin)
- ZNF165 (zinc finger protein 165)
- H2AC6 (H2A clustered histone 6)
- MYBL1 (MYB proto-oncogene like 1)
- TFF1 (trefoil factor 1)
- NELL2 (neural EGFL like 2)
- YKT6 (YKT6 vesicular SNARE protein)
- ZNF652 (zinc finger protein 652)
- KPNA2 (karyopherin subunit alpha 2)
- CDC20 (cell division cycle 20)
- BUB1 (BUB1 mitotic checkpoint serine/threonine kinase)
- CTSV (cathepsin V)
- NFE2L3 (NFE2 like bZIP transcription factor 3)
- NRN1 (neuritin 1)
- LOC100286895 (cell division cycle 27 homolog pseudogene)
- MAGEA6 (MAGE family member A6)
- ZNF318 (zinc finger protein 318)
- CENPE (centromere protein E)
- CLMN (calmin)
- HMG20B (high mobility group 20B)
- SPINT2 (serine peptidase inhibitor, Kunitz type 2)
- CNOT4 (CCR4-NOT transcription complex subunit 4)
- LAGE3 (L antigen family member 3)
- GALNT3 (polypeptide N-acetylgalactosaminyltransferase 3)
- TFPI2 (tissue factor pathway inhibitor 2)
- CCND2 (cyclin D2)
- LAMB1 (laminin subunit beta 1)
- ITGA6 (integrin subunit alpha 6)
- 1060P11.3
- SPA17 (sperm autoantigenic protein 17)
- CKAP2 (cytoskeleton associated protein 2)
- GHR (growth hormone receptor)
- HMMR (hyaluronan mediated motility receptor)
- CLGN (calmegin)
- CCNB2 (cyclin B2)
- GATA3 (GATA binding protein 3)
- PADI2 (peptidyl arginine deiminase 2)
- AURKA (aurora kinase A)
- CALM1 (calmodulin 1)
- DLGAP5 (DLG associated protein 5)
- CKS2 (CDC28 protein kinase regulatory subunit 2)
- CXCL8 (C-X-C motif chemokine ligand 8)
- KIF20A (kinesin family member 20A)
- MYB (MYB proto-oncogene, transcription factor)
- ARL6IP1 (ARL6 interacting reticulophagy regulator 1)
- CXCL1 (C-X-C motif chemokine ligand 1)

Decreased expression (76):
- ABLIM1 (actin binding LIM protein 1)
- ALDH1A3 (aldehyde dehydrogenase 1 family member A3)
- ALDH3A1 (aldehyde dehydrogenase 3 family member A1)
- ANXA1 (annexin A1)
- ATP1B1 (ATPase Na+/K+ transporting subunit beta 1)
- BCL6 (BCL6 transcription repressor)
- C1S (complement C1s)
- CALD1 (caldesmon 1)
- CASP1 (caspase 1)
- CBR3 (carbonyl reductase 3)
- CCN3 (cellular communication network factor 3)
- CD24 (CD24 molecule)
- CD58 (CD58 molecule)
- CD99 (CD99 molecule (Xg blood group))
- CLU (clusterin)
- CREB1 (cAMP responsive element binding protein 1)
- CRIP1 (cysteine rich protein 1)
- CYP4B1 (cytochrome P450 family 4 subfamily B member 1)
- DEPP1 (DEPP autophagy regulator 1)
- EDN1 (endothelin 1)
- EFEMP1 (EGF-like fibulin extracellular matrix protein 1)
- EMP1 (epithelial membrane protein 1)
- FADS1 (fatty acid desaturase 1)
- FAS (Fas cell surface death receptor)
- FRY (FRY microtubule binding protein)
- GBP1 (guanylate binding protein 1)
- GSTT1 (glutathione S-transferase theta 1)
- HOPX (HOP homeobox)
- HOXB2 (homeobox B2)
- HPGD (15-hydroxyprostaglandin dehydrogenase)
- IFIT5 (interferon induced protein with tetratricopeptide repeats 5)
- IFITM3 (interferon induced transmembrane protein 3)
- IGF1R (insulin like growth factor 1 receptor)
- IGFBP2 (insulin like growth factor binding protein 2)
- IGFBP3 (insulin like growth factor binding protein 3)
- IKBKE (inhibitor of nuclear factor kappa B kinase subunit epsilon)
- IL1R1 (interleukin 1 receptor type 1)
- IMPA2 (inositol monophosphatase 2)
- KLF6 (KLF transcription factor 6)
- KRT16 (keratin 16)
- KRT6A (keratin 6A)
- LAMB3 (laminin subunit beta 3)
- LPCAT1 (lysophosphatidylcholine acyltransferase 1)
- MAFB (MAF bZIP transcription factor B)
- MATN2 (matrilin 2)
- MBNL2 (muscleblind like splicing regulator 2)
- MCM3 (minichromosome maintenance complex component 3)
- MEIS1 (Meis homeobox 1)
- MPO (myeloperoxidase)
- MPZL2 (myelin protein zero like 2)
- NREP (neuronal regeneration related protein)
- NUPR1 (nuclear protein 1, transcriptional regulator)
- PLN (phospholamban)
- PNMA2 (PNMA family member 2)
- PPP1R3C (protein phosphatase 1 regulatory subunit 3C)
- PYROXD1 (pyridine nucleotide-disulphide oxidoreductase domain 1)
- RARRES2 (retinoic acid receptor responder 2)
- RBMS1 (RNA binding motif single stranded interacting protein 1)
- RGS13 (regulator of G protein signaling 13)
- RGS5 (regulator of G protein signaling 5)
- S100A8 (S100 calcium binding protein A8)
- SAMD4A (sterile alpha motif domain containing 4A)
- SCG5 (secretogranin V)
- SERPINB2 (serpin family B member 2)
- SFN (stratifin)
- SGK1 (serum/glucocorticoid regulated kinase 1)
- SMPDL3A (sphingomyelin phosphodiesterase acid like 3A)
- SOX11 (SRY-box transcription factor 11)
- SPARCL1 (SPARC like 1)
- STAT6 (signal transducer and activator of transcription 6)
- TIMP3 (TIMP metallopeptidase inhibitor 3)
- TMSB15A (thymosin beta 15A)
- TNFSF10 (TNF superfamily member 10)
- VAT1 (vesicle amine transport 1)
- WEE1 (WEE1 G2 checkpoint kinase)
- WNT5A (Wnt family member 5A)

Gene set: BRD-K64890080_BI-2536_HS578T_24_h_0.04_um
